Silenced gene: ANKRD33B
Species: Homo sapiens
Database: CM4AI KOLF21J CRISPRi Gene Perturbation Atlas, Harmonizome

Up-regulated genes (267):
ABCC4, ABHD11, ACRBP, ADAM12, ADH1A, ADRA1B, AGR2, AGTR1, AIPL1, AKNAD1, AKR1D1, ANKS1B, ANXA13, APBB1IP, ARHGAP27, ATAT1, ATP1A2, AVP, AVPR1A, B3GALT6, B3GNT9, B4GALT7, BHMT, C1orf105, C1QTNF2,
C2orf66, C4orf50, CAGE1, CALHM1, CAMK2A, CASP4, CATSPERH, CCDC27, CCR9, CDC20B, CDC42SE1, CDCP2, CDK5R2, CDR2, CDX1, CEL, CELA3B, CFHR3, CIMIP2C, CLDN14, CLEC11A, CLEC18A, CLEC5A, CLEC7A, CMTM5,
CNGB1, CNTFR, CNTN5, CPHXL, CSF3R, CXorf65, CYLC1, CYP27B1, CYP2E1, DEPTOR, DKK3, DMRTB1, DMTN, DMXL1, DNAH12, DNAI2, DRC5, DYNAP, EHD2, EID1, EIF3E, FAM131C, FAM163A, FAM180B, FAM237A,
FAM241B, FAM90A26, FBXO42, FGA, G6PC1, GALNT18, GATA5, GCHFR, GDNF, GGN, GGT5, GGT6, GK3, GPR149, GPR52, GPR6, H1-8, HAO2, HELT, HHEX, HHIPL2, HHLA1, HNF1A, HRC, HUS1B,
IGIP, IL31RA, IL32, IL4I1, IL4R, IL5RA, INHBB, IRF8, IRX1, KCNA1, KCNJ5, KDELR3, KIF9, KIRREL2, KLHL33, KLK13, KLK5, KLK6, LGALS4, LIX1, LOC102723971, LOC122526780, LOC124900192, LRRC73, LRTM3,
LUZP2, MAGI1, MAPK10, MCHR2, MCIDAS, MFHAS1, MGRN1, MPP4, MROH5, MTM1, MYBPHL, MYF6, MYO6, MYO7A, MYOM3, MYPN, MZB1, NAA11, NKX6-2, NME2, NMUR2, NPC1L1, NRBP2, NRXN2, NTN5,
NTSR2, NUDT18, NYAP2, OR4M2, OR52A5, OR52E4, OR5V1, ORM2, OTOA, OTOR, P2RY6, PABPC1L2B, PARP4, PAX2, PAX3, PCDHA13, PCDHB1, PDCL2, PIRT, PKD2L1, PLA2G4D, PLAT, PLET1, PLXNA2, PMP2,
PNMA8A, PNPLA1, POU4F2, PPEF2, PPIL4, PPP1R14C, PRAM1, PRR18, PSKH2, PSMA8, PTGIR, PTPN22, PTPN7, PXT1, RAB4A, RAD51AP2, RAMACL, RBM15B, RFX1, RGPD4, RHCG, RHEX, RMP24, ROPN1B, RPA4,
RPS7, RSPH4A, RSPO3, RTN4RL1, SCNN1G, SCRG1, SELL, SERPINB5, SGCA, SH2D1A, SLC25A46, SLC28A1, SLC7A13, SLC7A9, SLITRK1, SLX1A, SMKR1, SNRPD3, SNTA1, SPATS1, SPINK14, SPMIP11, SPNS2, STARD6, SUMF1,
SUPT20HL1, SUPT6H, SYCP3, TAF1L, TBX21, TCF23, TCIRG1, TDRD9, TEKT2, TEX101, TEX48, TG, THBD, TLR1, TMEM151A, TMEM39A, TOMM20L, TOMT, TRAF1, TSNARE1, TSPAN1, TTC9B, TTR, TUBA4B, TUBB8,
UNC45B, UNC93A, UTS2, VAX2, VCPIP1, VSIG8, VWC2L, YBX2, YPEL4, ZNF121, ZNF175, ZNF22, ZNF292, ZNF530, ZNF540, ZNF607, ZRANB3
